Organism: Homo sapiens
Source: CM4AI KOLF21J CRISPRi Gene Perturbation Atlas, Harmonizome

Up-regulated genes (251):
ABRACL, ACOT1, ACP4, ADAM8, ADCY2, ADD2, ADRB2, ADTRP, AGA, AGBL1, AGXT2, AKR1D1, ALOX12B, ALPK2, APOBEC3G, APOF, ARMCX5-GPRASP2, ASCL5, AXDND1, BHMT, BRF2, BTBD16, C11orf87, C11orf96, C12orf57,
C19orf73, C1QTNF9B, C3orf49, CABCOCO1, CARD6, CATSPERT, CCDC174, CCDC27, CCDC78, CCN5, CCNP, CCSAP, CD177, CD34, CD48, CDCP2, CEACAM16, CH25H, CHRNB1, CIMAP1B, CIROZ, CLEC14A, CLEC4C, CLEC5A, CNIH4,
CPLX1, CPO, CRB3, CSF1R, CSRP3, CTNNBL1, CTXN2, CYP1A2, CYP39A1, DCHS2, DDTL, DOK7, EDDM3A, EGFL7, ELAVL4, ELK4, ERFE, ERVFRD-1, FAM177B, FAM181B, FAM209A, FBXO40, FCHSD1, FGG, FIMP1,
FNDC8, FOXA2, FRMPD1, FSD2, GAGE10, GALR2, GARIN1A, GCOM1, GJA5, GLI3, GLUD2, GNA15, GOLGA6B, GPR21, GPR37L1, GPR83, H2BC1, HBA2, HGF, HLA-DMB, HLX, HMGCLL1, HNF1B, HSD17B1, HTR1B,
HTR2B, IL17REL, IMP3, IZUMO2, IZUMO3, KASH5, KCNH3, KCNT1, KCTD17, KDM1A, KLHL22, KLHL41, KLK12, KLK3, KLK4, KNDC1, KYNU, LAMP5, LBHD1, LGMN, LILRA6, LKAAEAR1, LOC124903233, LORICRIN, LSM4,
MAB21L4, MANSC4, MAPK11, MATN2, MEGF8, MEIOB, MEIOSIN, MESP1, MIA, MPL, MYH6, MYOCOS, NACA, NANOGNB, NCCRP1, NCMAP, NGB, NLRP4, NLRP7, NMD3, NPIPA5, NPPC, NPY5R, NSG2, NTN5,
NTRK1, NYX, OBI1, ODAD4, OIT3, OR52A5, OR52P1, OXER1, PARL, PCDHA5, PDE6A, PDK1, PFKFB1, PIP4K2C, PIP4P2, PIRT, PITHD1, PITX2, PLAGL1, PLD6, PNLIPRP2, PRDM6, PRELP, PRICKLE4, PROB1,
PRODH, PRR13, PRRT4, PRSS53, PSMB5, PTK6, PTPN22, RASA4B, RAX, RFPL3, RGS8, RHCG, RSPH4A, S100A14, S1PR5, SAXO4, SAXO5, SCRT2, SHOC1, SIX1, SLC16A11, SLC26A7, SLC27A6, SLCO2B1, SLITRK3,
SLMAP, SMIM38, SMIM41, SPHK1, SPI1, SPINK6, SPMIP1, SPMIP10, SPN, SRPRA, STEAP1, STEAP4, SUN1, SYCP2, SYNE3, TAF7, TAF7L, TBX18, TBX19, TCN1, TDRD10, TEKT3, THEMIS, THTPA, TJAP1,
TMEM121, TMEM204, TMEM255A, TMEM269, TMOD4, TP53INP1, TPPP2, TPPP3, TRIM54, TSSK6, TUBA4B, UCP1, UGT2B7, UPK1B, UROC1, UTP14A, VSX2, VXN, WAS, WFDC1, YIF1A, ZACN, ZC3H11C, ZMYND12, ZNF414,
ZNF511

Silenced gene: ANKRD35
